# MCF7 S3I-201 10NM 24H

Organism: Homo sapiens
Source: Enrichr library Sciplex Drug Perturbation Signatures 2025
Set type: genes differentially expressed after treatment with a drug or compound
Resource: https://jaspar.elixir.no/

Up-regulated or higher (498):
CBX1, RPS7, ACTN4, MED12L, PTPN2, MBNL1, PKN2, NEBL, CTBP2, ZFYVE16, APOD, KRT80, GTF3A, UBXN4, XRN1, LDAH, DIAPH1, ZC3HAV1, RIGI, YY1, FRS2, PDZRN3, THRB, AAGAB, LGALS3BP,
HECW2, BRD4, SMYD3, SMIM44, ADAT1, ACBD3, ARPC2, IARS1, TRIM56, RASGRP1, SYT7, HECTD1, TRRAP, DDX60, ZKSCAN1, SLC25A43, HLA-E, USP34, SUPT3H, CTCF, RPS5, CLDN4, NSRP1, RPL19, ZNF618,
NKAIN1, XPO1, SLC9A2, TRIP12, TTC17, PABPC1, ASXL1, ABCC5, HNRNPK, PMP22, GPC6, XRCC5, SRRM2, XIAP, DNMT1, RTN3, PPM1K, ERC2, SCUBE2, SMARCC1, KPNB1, PTPRK, WDR73, PLXDC2, RPL29,
B3GALNT2, ZSWIM6, PRRC2C, MPRIP, TRPS1, EIF4B, RPS20, NF1, ZNF609, RBM26, ATXN2, DCDC2, KIF21A, AQR, RPL7L1, SMURF2, ZER1, MRPL13, RPSA, RALA, TINCR, H2AZ2, PAN3, BRD2, EFL1,
PIEZO1, MCCC2, MYO9A, WWC3, PMEPA1, APBB2, PBX1, MRPS18B, NRIP1, ZNF217, COL4A5, PDE8A, LRP10, GAPVD1, OAS2, PRICKLE2, MAZ, RPS17, MAVS, ZNFX1, PRSS8, OIP5, GLI3, UBE2H, VEZF1,
SLC4A10, KAT6B, NFIB, HDLBP, MLEC, NUBPL, BCL2, ALMS1, CD164, SYMPK, EXOC6B, ZBTB7A, PARD3, BRI3BP, FLNA, LARP1, DSPP, POLR1D, USP48, ALCAM, PHACTR4, SLC9A8, CNOT4, FBXL17, PRKAR2A,
NSD1, THOC2, FAR1, TAOK3, SPTLC2, STAT1, MICU1, PRR14L, FARP1, MARVELD2, SLC16A6, PDS5B, HERC6, RALGAPA1, IFITM3, ITGA2, VAV2, EIF2AK1, ABL2, CBX5, RPLP1, KMT2C, HBP1, ZMYM4, HMGN1,
BCAS4, DDX6, FAM222B, PPP4R1, GTPBP4, IMMP2L, SPG11, DEK, BIRC6, RNF115, SLC9A7, DICER1, SLF2, MYCBP2, SIL1, MBD5, PPM1E, GABPB2, NINJ1, RPL8, KLF3, FGF12, ASXL2, PARP9, FYCO1,
PTPRJ, DNM1, USP12, UBR1, LRP1B, RFWD3, ANO10, PSMD1, APRT, SLC4A7, FNBP1, METTL15, INO80D, ZNRF3, KMT2A, ADPGK, MAPT, ACAP2, CLSTN1, POGZ, NUP155, ZNF280D, FAM193A, DDI2, CLTC,
NECAB1, UFL1, PTMA, SYNGR2, ASCC3, MICU2, AP1B1, SP100, RNF103-CHMP3, PRPSAP2, GRB2, NFATC2IP, CHKA, ARHGAP24, RAPGEFL1, DENND4C, DOK7, BTBD9, SNX14, RRP1B, SEPTIN9, TCF7L2, TJP1, STIM2, SYDE2,
HIPK1, ATXN7, NIN, AOPEP, PPP1CB, ZFAND3, KLHL22, LNPEP, IFT43, CTNND2, RPS2, TCTN3, CCDC142, CHORDC1, ROCK2, OAS3, LRIF1, SET, FAF2, DHTKD1, GLO1, WAC, TRAPPC9, PTPN11, HSPA9,
IFI6, LONP2, H3-3B, FAM120B, RHPN2, VPS36, IFIT1, RNASE12, TXNIP, XBP1, GREB1, MYH14, OSBPL9, DTNA, RAB11FIP3, MTDH, TMOD3, CCSER1, CUX1, PRKDC, EXOC4, PLSCR1, RCAN2, HELZ, SIN3A,
RORA, OSBPL8, MDN1, IFIH1, RDX, PRDM2, RLF, ECE1, SACK1B, RNF213, PFDN4, AGPAT3, TNRC6B, ZMYND8, TTC3, GLG1, MED13, DPY19L4, SASH1, GAPDH, REV3L, TCF12, PHTF1, ATXN1, H3C4,
LYPD6B, ATL3, LRRC58, ELOVL6, GALNT11, DST, ANKRD17, SCFD1, PACS1, UBR5, N4BP2, SFXN1, ABCA12, COBLL1, ATMIN, NCKAP5, NRDC, TLK1, MED27, UBTF, METTL16, FRYL, PDIA3, RNF216, CDV3,
FOXN3, FAF1, TTC1, ZCCHC7, AHNAK, CHLSN, SERINC3, CA12, PATJ, PARP14, BTAF1, MAP4, IFI27, TOP2A, SETD5, HNRNPC, ATM, THADA, ZNF292, OGA, ASAP2, MAPKAP1, HIPK3, SSH2, TYSND1,
RBPMS, TNKS2, ADIPOR2, ERH, CALU, CAP1, NR2F2, MREG, RPS19, MAP4K3, PITRM1, PLP2, SQLE, GATAD1, PRRC2B, UBE3A, CSDE1, TBL1XR1, SLC7A2, NOL10, DCAF10, EEF1D, CREBBP, SMG1, PCDHB16,
HACD3, BST2, SLC35E1, SLC25A21, SPECC1, DTX3L, NUDC, TTLL10, UBE3C, USP42, IL13RA1, CHD4, ELK4, AAK1, ASAP1, PPIB, TSLIG1, RBL1, EXOC1, CSNK1A1, GRID1, TDG, LDLRAD4, GNA14, USP32,
TBC1D9B, TANC2, GPD2, MAST4, EIF2AK2, UBE4A, CYB561, SYBU, VCP, PKIB, MTR, ACTG1, HELZ2, RETREG3, ATOSA, FGD4, EDC3, REPS1, GRINA, DDB1, SLC39A6, SUMO2, GPATCH2, TNRC6C, PIK3CB,
ADAR, PAXBP1, CUL1, ADNP, RC3H1, RERE, PIK3R1, ZNF75D, AUTS2, PRP4K, JMJD1C, NEK7, ERGIC1, RPS6KA3, GTF2IRD1, MCUB, DNAJC1, PANK3, CGGBP1, TXNRD1, PDXK, EVPL, SPATS2L, TPR, RAD23A,
ITPRID2, SETD3, ARTN, ISG15, RAB31, MAPK14, ZC3H13, INVS, TMEM192, CDPF1, SAMHD1, XPO6, PGR, DNPEP, DOCK5, TANK, MARVELD3, EPHA6, LAPTM4B, ARSD, SCAMP2, POTEF, TGFB2

Down-regulated or lower (500):
COX6C, KDM3B, LNPK, ARHGAP11B, FNDC3A, CAMK2G, ATG13, MROH1, MAPKBP1, STX5, SFI1, PFN1, NXNL2, RHOC, NHERF1, TSPAN13, PCNT, CPSF1, CAMSAP2, TPM1, NUCB2, PPP6R2, CHD6, RMND1, CCDC170,
SUFU, BRIP1, PCBP3, LRFN4, ARIH1, SNW1, UBA6, TSPAN12, MACROD2, CENPP, SYCP2, BAG1, TUBB4B, NRCAM, ERMP1, RBM39, RSRC1, NLK, GATA3, ANKIB1, MCM7, MRPS34, HNRNPUL1, ZNF480, IDH2,
CHAF1A, ZYG11A, RAP1B, JARID2, TBC1D32, PLEKHA5, INPP4B, LOC112694756, MYO16, RNGTT, PAPOLA, LYPD6, SUCO, NCAM2, CENATAC, MIS18BP1, CNKSR3, TRA2A, VMP1, ERO1A, PRKCSH, KLF6, EZR, NKTR, ZNF708,
IDI1, RAD51B, ARL8B, HDAC2, UBAC2, DEPDC5, ASL, UBE4B, RPRD1A, THEM4, SNRPB, CAPNS1, BCAS3, RBM6, AGO3, RPS27A, ZNF124, CAPZB, CALCOCO2, PCDH7, GLRX3, MRFAP1, SLC39A11, KDM5B, IQCN,
CLOCK, PRRC2A, DYNC2I2, TMBIM6, KPNA1, ATP5F1A, SIDT1, EEIG2, PPP6R3, POLE2, CAB39, CGN, MLH3, CAND1, CYB5B, MYH9, PAFAH1B1, RPS21, CCND1, TBC1D12, COX8A, HSPB1, STAT5B, DDOST, PSMA5,
HUWE1, MYADM, LLGL2, HSBP1, AK1, BMPR2, FZR1, AFF1, RCOR1, PPDPF, MEGF9, VWA8, STXBP3, LDHA, ERCC1, ITPKC, RHOBTB3, HSP90AA1, FANCI, PNKD, TRAP1, RNF167, BRK1, SBNO1, SULF2,
VTI1A, STC1, EIF3J, LRATD2, PRKCE, PSMC6, ATL2, PPM1D, WEE1, BSG, CD81, CLASP1, SKA2, ARFGEF1, COBL, MAPK1IP1L, AFG2A, MOB1A, SRSF4, IGSF1, CADPS2, KRT18, HCFC1, UGDH, CAV1,
BAZ1A, NQO1, LMX1B, NRF1, MED15, KDM3A, PLXNB1, COPE, SIK3, TUBA1B, NPLOC4, TM9SF2, SUSD1, DENND2C, LRIG1, FREM2, ENSA, LAD1, PTTG1IP, NDUFA3, TMPRSS4, NCOA3, UBE2O, BTRC, SRGAP2,
PAK4, DCAF5, HAGH, SINHCAF, ESYT1, MTCL2, CAMKMT, DDHD1, TFG, CA8, PHF21B, HPCAL1, EEFSEC, ASF1B, ITGB1, ZFAND6, UBA52, EEF1A2, TYW1, TOGARAM1, SKP1, MACROD1, CLTA, DHRS7B, SDF2,
PLCB1, MSL2, ARF4, MRPL42, PSMA3, ABTB2, SYNGAP1, SURF4, VASP, HS3ST3A1, IGFBP2, ELAPOR1, SCAF1, DEGS2, FDPS, RGS6, NEDD9, CD59, GRIPAP1, SRP72, TBL1X, STARD13, LARGE1, ZRANB3, NR4A1,
ASTN2, CCDC7, ZCCHC17, CENPB, GNAI3, SPIRE2, PRDX5, SRRT, APLP2, OGFOD1, SRRM1, RAPGEF2, NACC1, ZNF212, IL10RB, TUSC3, EXT1, CAPN1, RTF2, RPL18, TAF15, LRMDA, ZNF138, LTBR, MBOAT7,
SOS2, SPTBN2, SHROOM3, FGF13, ABCB10, BAZ2B, ARHGAP10, SLC19A2, AGO2, QTMAN, SLC25A3, TTF1, EFTUD2, TBC1D9, CYBA, HOOK2, LMTK2, HSPA4, LITAF, MMS22L, MCM3AP, ATP6AP1, TNRC18, WDR20, SYNE2,
MGRN1, CLINT1, JUP, MAP3K3, BCAT2, FOSB, RPS6, YAP1, PDE7A, TSTD2, LPP, B4GALT1, CD63, EGR3, PRPF39, TFAP2A, PKM, CLU, CELSR1, STX8, CRYBG1, THEM6, MYO9B, CTSD, TSC22D2,
NDUFS5, YLPM1, SENP6, SMARCA4, RPS6KA5, RUSC2, LSM14A, LBR, CD9, STRBP, CHSY1, THRAP3, USP45, RBMS1, ST3GAL1, BPTF, HELLS, SRGAP1, CSNK1G3, ANKS1A, STOX2, AZIN1, TNPO1, PLK2, HMGCS1,
JAK1, LDLR, PIP4K2A, ELOVL2, CEBPZ, UBE2R2, WDR37, NT5DC3, KIF14, KYNU, MPZL3, WASHC5, PAIP1, PTPRA, TPM4, TIMP3, WWTR1, RNF24, RAB5A, RANBP9, GPC4, CAPZA1, GPRC5A, BICDL1, EEF2,
PPIA, TPX2, PRIM2, TLE1, LRBA, GLTP, LAMP2, RIPK1, CHD3, USP43, MACROH2A1, CPT1A, ATP5MC1, ENO1, GSTCD, PPP1CA, UBC, SPOPL, AKAP8L, ANKRD11, HSP90B1, RPS18, PGCKA1, PLEKHA6, SLC25A25,
GCC2, DAPK3, PARD6B, YWHAZ, SPICE1, GPATCH8, AKR7A2, SENP7, GNAQ, KRT19, PRRT3, LSM14B, CLNS1A, MAML3, RABGAP1, SH3BP5, SIPA1L1, TUBD1, PCLO, LMNB1, RHOD, SLC25A2, P4HB, NMD3, CITED4,
MED13L, CYFIP1, BAG3, MYO6, BCAS1, RAB10, TPM3, TTC27, SSR1, NSUN6, UBE2M, SYPL1, LRRC59, SIPA1L3, PEBP1, TMSB4X, MAP7, SMARCA2, SEMA3C, SEC24D, SPTSSB, KDM2B, COQ10B, CAAP1, QPRT,
TRIO, HIVEP3, DCTN5, LMAN2, RPL27A, DHDDS, KRT8, IRF3, LMNA, KIAA1671, LRP11, CLASRP, VPS13B, AP2M1, TPI1, NECTIN2, LCORL, QKI, CACNG4, TFF1, KATNIP, EVL, DFFA, GMPS, RABGEF1,
FBXL20, SVIL, ZNF627, EPCAM, RTN4RL1, MXD1, ARHGEF3, SRGAP2B, MLF2, AGR2, ELP3, PPP1R13B, GANAB, SH3GL1, FLNB, PEX14, IGFBP5, DSTN, FAM120A, RUNX1, ACLY, MCM6, NAT8, CHFR, CHMP4B
